Gene set: CPC020 MCF7 24H-BRD-A49848186-10.0
Species: Homo sapiens
Database: Enrichr library LINCS L1000 Chem Pert
Set type: genes differentially expressed after treatment with a drug or compound
Resource: https://clue.io/

Up-regulated or higher (181):
AASS, ABCA1, ABCA2, ABHD2, ACOX3, ACTG1, ADCYAP1, AGGF1, AGO2, AGRN, AHNAK, AK2, AKR1B1, AKT3, ALDH3A1, ALDOB, AMACR, AMT, AMZ2, ANKRA2, ANKRD12, ANP32A, APEH, APOBEC3A, APOE,
AQP1, ARHGAP19, ARHGAP22, ARHGAP25, ARHGEF3, ARID4A, ASB4, ATG9A, ATP2B2, ATP2C1, ATP5F1D, AVPR1A, B3GNT1, BBS4, BCAN, BCR, BHLHE40, BHMT, BNC2, BSPRY, BUB1, CALM3, CAPZA2, CAV2, CCDC106,
CCDC22, CCHCR1, CCKAR, CCL25, CCL5, CCR9, CD81, CD99, CDC40, CDH10, CDH15, CDHR1, CDKN2D, CEACAM5, CENPI, CEP76, CFH, CGREF1, CHEK1, CHMP1B, CHPF2, CHRNA9, CLDN7, CLEC4M, CLN3,
CNMD, CNPY2, COL1A1, COLGALT2, CRBN, CREB1, CREBL2, CSPG5, CT62, CTBP1, CTBS, CYLD, DCUN1D4, DDX28, DDX31, DENR, DEXI, DICER1, DKK3, DNAI2, DPM2, DYNC2LI1, DYNLT1, EDEM3, EHMT1,
EIF3M, ELAVL1, ENDOU, EP300, ERG, ERGIC3, ERLIN1, EXOSC5, F13B, FBXL12, FDFT1, FGF5, FH, FPGS, GAA, GABRB3, GAPDH, GBX2, GCAT, GNAS, GNL3LP1, GPC1, GRN, HCG4B, HFE,
HLF, HNRNPAB, HNRNPDL, HNRNPH2, HOXA11, HRC, HSD17B11, HSP90B1, HSPB1, HSPH1, IGHM, INF2, IQGAP1, ITGB3BP, JPT2, KLHL21, KNL1, KXD1, LYRM1, MAGEB2, MBNL2, ME2, MPC2, MPIG6B, NOSIP,
NR0B1, NR0B2, NREP, NUP62, NUSAP1, PCCB, PGRMC1, PKP3, PLCE1, PMM2, PPAN, PRKAG2, PRPF18, PTK2B, RAC2, RASA3, RETREG2, RFC2, SH3BP5, SMC1A, SNHG20, SPACA9, STIMATE, SYNGR3, TAFAZZIN,
TKFC, TLCD3A, TMEM258, UBQLN2, VAV3, VWA7

Down-regulated or lower (174):
MARS1, WIPF2, CTTN, CAPRIN1, CYP1A1, PRNP, ALAD, LSR, GPATCH3, GNB3, TIMM17B, HBB, ATP9A, NRSN2, ADAM5, CDHR5, CNOT4, SACK1E, KCND2, SULT1E1, KCNK15, DAXX, POP4, AP4S1, GAR1,
ADK, ADCY1, GABRG2, CDK16, PIP4K2B, GPR161, CES3, TM4SF1, PSME2, ALG8, COX7B, SLC2A9, CCNK, SPAG7, FUT2, ANK1, GFI1B, HPCA, ATP2A3, ANAPC5, DYNLL1, DCAKD, GZMM, EPAS1, NR2F6,
NR1H2, CLEC1B, CLEC5A, DMD, CD164, DENND1B, PMS2P1, CHRNA4, GAS7, CDC14A, H2AC8, CDH18, ANXA5, KLF15, ANKHD1, ZNF132, TRAPPC6A, CDC16, AMD1, C7, TSPAN4, CAPN9, ACTB, AASDHPPT, COA1,
ADCY9, GPD2, DEGS1, FBRS, TGFBR2, ACTR5, IL22RA1, CIAO3, CD80, IL1R1, GPRASP3, ALDOA, TOX4, CXCL2, CADM4, CDC25A, ASB1, PRMT8, ANKRD13C-DT, ARSB, ANKLE2, DICER1, GK, ABCC6, FERMT2,
ARMC8, PPIA, CASP10, COX7A2, ITGA7, GABBR1, PSME1, COCH, MNAT1, BTN3A1, ARHGDIB, GABBR2, ADI1, ALDH3B1, C2CD2, ANKRD2, ASMT, ARL6IP4, COL1A1, APPBP2, APAF1, DUSP3, ARHGAP35, OXCT1, CLCNKB,
DMPK, ALDH9A1, ARL1, CLEC7A, GUCY1A2, CRB1, BCL6, ADGRA2, DLX4, MIF, FLAD1, STAT5B, ARHGAP33, EFCAB11, ANKRD12, MSH6, FYN, TARBP1, IFFO1, LRRC41, ATP6V1D, DGCR6L, NRTN, EIF5A, ALPG,
BCAR3, COL5A1, EIF4EBP1, DUSP7, DNAJA2, CBLB, BRD3OS, NENF, FBLN2, CYP3A4, KIFBP, CAPNS1, ARHGAP32, IPO13, NET1, CRYBB1, CACNG2, ERG28, DHX9, KRIT1, CD47, FOXN1, CACNG1, GPM6A
